Saxagliptin
Homo sapiens, Enrichr library LINCS L1000 Chem Pert Consensus Sigs

Set type: genes differentially expressed after treatment with a drug or compound
Resource: https://maayanlab.cloud/sigcom-lincs/#/Download

Up-regulated or higher (250):
SHMT1, TXNDC9, NFATC3, MAP4K4, XPO6, CDV3, TUBG1, TRIM14, ASPM, GTSE1, NFATC2IP, FAM120A, ARNT2, PTPN3, ATP2A3, EXO1, HOXC6, BICC1, MTRR, CDC7, MCM10, GPATCH2, NCBP1, HSPA5, MCM7,
PAXIP1, ARHGEF7, SETBP1, KAZN, PCLAF, EDRF1, FARP1, PIK3C2B, CCDC86, ADCY1, NCAPD3, ZNF586, NXN, GAREM1, CASP2, NR2F2, GUSB, IRAK1, CCT3, IFRD2, MTUS1, HELLS, DNA2, ACSL1, DNAJA3,
GUCY1A1, DTL, CYTL1, SFRP1, CXCL6, GALNT14, COL4A1, PDLIM3, P2RX5, ENPEP, BGN, PRDX2, RBM6, SLC12A2, FGFR1, DDX23, MKI67, PPP1R1A, SCGB2A2, DDX11, SLIT2, KIF20A, TMEM70, TFDP1, NVL,
FKBP4, LYZ, GLA, HSPA9, ANO1, CCT5, HNRNPD, CHRNA3, MCM3, CCL2, TENT4A, SLC35D1, CDK2, PRPF4, C7, RET, HOXC10, HSPA1A, MSLN, SOBP, SKP2, SDF2L1, PCNA, SOCS1, HAUS7,
NOP56, NUDT9, ATMIN, SACS, MGLL, ITGB1BP1, CTNS, MYBL2, PARP1, EIF3B, NAT1, NEMP1, SRSF7, WDR73, ELAC2, NBPF10, TMSB15A, PA2G4, INPP4B, DUSP7, KIF14, REEP1, CILP, CD320, SLC39A14,
L1CAM, SLCO4A1, HSPH1, NOLC1, TMPRSS3, STIP1, EMC7, HYOU1, CTPS1, MEOX1, CCNF, GLRX2, AKAP12, ZBTB18, IMP4, CAPN2, ITIH5, KIF23, RRM2, HAUS3, CDC25A, LCMT2, PHTF2, NPY1R, FANCI,
PBX3, PAFAH1B1, PDE10A, PSMD11, SLC20A1, PAEP, LAMP5, DEGS1, SCUBE2, TCN1, THAP11, FEN1, CENPN, NOAZFP, LY6E, PDZK1, GOLM1, KCND3, VCAM1, ASF1B, ADO, ZMPSTE24, HNRNPAB, ASPN, PTS,
SMC1A, CENPE, IDH3A, ANKRD10, BYSL, EIF5B, IARS2, APOD, ACD, TK1, ALDH1A3, MCAM, FRZB, FUT1, SRM, CENPF, ESR1, NOTCH2, PDGFRL, MRPS2, CDC45, PLK1, NOTCH2NLA, ZNF232, POGLUT2,
ATAD2, GAS1, SLC30A1, CDC6, EIF4G1, GCH1, UCP2, BARD1, ACAT2, ADAMTS3, OSBPL10, RRP15, RUVBL1, TYMS, ADCY9, NXF1, CTSC, SUV39H1, CCND3, LRIG1, PROM1, CDKN2C, TFAP2C, GAL, HADH,
NPTX2, CNDP2, TPD52, ESPL1, COMP, TOP2A, SDHA, CDCA3, CXCL14, TMEM11, SHCBP1, PLAAT3, RGS5, IGF1, CCNE2, PTGIS, GOLGA8A, TOB1, MTHFD1, NLGN4X, ZWINT, PPIF, CD40, FOXM1, HOXB6

Down-regulated or lower (246):
ABCG1 ABI1 ACOX2 ACTA2 ADM AGR2 AHR AIM2 AKR1B10 ALCAM ALDH1A1 ALDH3B1 ALOX5AP AMT ANO10 ANXA1 APOBEC3B APOC1 AREG ATF3 ATP2B1 BAMBI BCL2A1 BEX1 BEX4
BLVRB BNIP3L C5AR1 CAMK2N1 CAPG CAPNS1 CAVIN2 CCDC85B CCL20 CCNA1 CCNB1IP1 CD151 CD52 CD55 CD59 CD69 CD86 CD9 CDH1 CDH3 CEACAM6 CEMIP CFLAR CHAC1 CKB
CLCN3 CLDN4 CLDN7 CLU COCH COL4A5 COL6A3 CPA3 CRYBG1 CSNK1E CST3 CSTA CSTB CTBS CTH CTNNB1 CTSH CXADR CXCL8 DDIT4 DEPP1 DHRS9 DIRAS3 DKK1 DKK3
DLK1 DRC9 DSG2 DSP DUSP1 ELF3 EMP1 ENO2 EPS8 ERBB4 EREG ETHE1 F2R F2RL1 F3 FAM171A1 FCGBP FGF9 FGG FLOT1 FN1 FOLR1 FPR1 FTH1 GSTO1
HACD1 HMGCR HMGN4 HNMT HOPX HPGD HTATIP2 ID4 IGFBP6 IL1B IL1RN IRF6 ITM2A JAG1 JUNB KCNJ2 KCNN4 KDM3A KIF5C KRT15 KRT19 KRT5 KRT6A KRT81 LAMP3
LAPTM4B LASP1 LBH LCK LEFTY1 LEPR LETMD1 LGALS3 LMBRD1 LMO4 LTA4H LTBP1 LY96 MAFF MARCKS MCTP1 MLPH MMP12 MRPL23 MS4A1 MSMO1 MT1E MT1G MYB MYO6
NAMPT NDRG1 NEBL NFIL3 NPC2 NRN1 NT5E NUPR1 ORAI3 P2RX4 PADI2 PER2 PERP PFKL PGAP3 PGGHG PHLDA2 PHYH PITPNC1 PJA2 PLAUR PLBD1 PLCB1 PLD3 PLIN3
PLSCR4 PNRC1 POLD4 PSAP PSMD10 PTPN22 PTX3 PYGB QPCT RCN1 REEP5 RGS10 RHOC RIOK3 RNASE6 RRAS S100A10 S100A2 S100A7 SAT1 SATB2 SCD SELENBP1 SELENOP SERPINA3
SERPINB1 SERPINB2 SERPINB6 SERPINB9 SERPINI1 SFN SIRT3 SLC15A2 SLC17A5 SLC35G2 SLC67A1 SLC7A11 SP100 SPATA20 SPINT2 SPP1 SPTBN1 SRC SRGN SSBP2 ST6GALNAC2 STAT5A STEAP1 STK38L TACSTD2
TAL1 TALDO1 TARBP1 TFDP2 TFPI TGIF1 TLR4 TM4SF1 TMEM106B TMEM14B TNFSF10 TNNT1 TP53I3 TSC22D1 TSG101 TSPAN4 TSPO TUBB2A UBE2E1 VCAN YPEL5
